Genes Changed In HDACi 4B Vs Vehicle Treated Healthy Donor Blood Cells GSE30933
Mus musculus, Enrichr library HDSigDB Mouse 2021

Study: GSE30933
Set type: gene signatures collected for Huntington's disease research
Resource: https://www.hdinhd.org/

Genes (957):
Abca3 Abca7 Abcg1 Abhd16a Abhd8 Abitram Ablim2 Acly Aco2 Acox1 Acp2 Acsl5 Actb Actrt3 Acy1 Adamts4 Adamts6 Adamtsl5 Adarb1 Adck1 Adcy3 Adcy4 Adgra2 Adgrl1 Adi1
Adprm Adrb2 Afg3l2 Agmat Ahdc1 Ahsa1 Aldh6a1 Alg1 Alg13 Alg14 Alg8 Alyreffm7 Amdhd1 Amot Ang6 Angptl6 Ankdd1a Ankhd1 Ankmy2 Ankrd55 Ano8 Anxa1 Ap1b1 Ap3m2 Ap5s1
Apba2 Apex2 Apobr Apol6 Apold1 Arap3 Arfgef2 Arg2 Arhgap30 Arhgap32 Arhgef10 Armc10 Armc6 Armcx2 Arsb Asap3 Asprv1 Atf5 Atg7 Atl1 Atl3 Atp1b2 Atp23 Atp2a2 Atp2b4
Atp6v1e2 Atp6v1f Atp8b2 Avpi1 Axin2 B4galt4 B9d2 Baiap2l1 Banf1 Bcl9 Bcorl1 Begain Bex3 Blnk Bmf Bmp2k Borcs7 Bpnt2 Bricd5 Brms1 Bspry Btk C1qbp Cacfd1 Cacna1f
Cacybp Caly Camk2n1 Camta1 Canx Capn1 Capn12 Capn5 Caprin2 Card10 Cavin1 Cbx7 Ccdc112 Ccdc14 Ccdc34 Ccl2 Ccnb1ip1 Ccnl2 Ccnyl1 Cd5 Cd84 Cd96 Cdc42ep4 Cdc50b Cdc7
Cdca7l Cdh23 Cdk18 Cdk2 Cdkal1 Cdkn1c Cds1 Cenps Cep152 Cep70 Cep95 Cetn2 Cgas Cgn Chchd4 Chd7 Chd9 Chmp2a Chst7 Cib2 Cited4 Ckb Cklf Clasp2 Cldn12
Cldn7 Cldnd2 Clec12a Clic6 Clip3 Clybl Cmtm4 Cnfn Cnih1 Cnn3 Cnot9 Cnpy3 Cnpy4 Cntnap1 Coa4 Cog7 Col6a3 Col9a2 Commd1 Comt Coprs Cops7a Coq2 Coro6 Cox8a
Cpeb3 Cpsf2 Cpt1b Cpt1c Cr2 Crbn Crip1 Crip2 Crtap Crygs Csnk1e Csrnp1 Ctif Ctla4 Ctnnal1 Cubn Cxadr Cxcl12 Cxxc5 Cyb5d1 Cyc1 Cyfip2 Cyp1a1 Cyp1a2 Cyp1b1
Cyp2r1 Cyp2u1 Cysltr1 Dbn1 Dbndd1 Dchs1 Ddah2 Ddit4 Ddt Ddx47 Defa31 Dennd2c Desi1 Dgkd Dhdh Dhrs13 Dhrs4 Dimt1 Dixdc1 Dlg4 Dlk2 Dll1 Dmac2l Dnaja4 Dnajb12
Dnajc12 Dnajc25 Dnajc3 Dnhd1 Dnm1l Dnpep Dnph1 Dock3 Dok4 Dph2 Dpp3 Dus3l Dusp8 Dyrk3 Ears2 Ebna1bp2 Ecd Ecrg4 Eef1a2 Eef2kmt Efhd1 Efna1 Eif2b3 Eif4e2 Eif5a2
Elapor1 Elapor2 Elovl1 Elovl4 Enc1 Endog Eno2 Enpp4 Enpp5 Epc1 Epha1 Ephb6 Erbb3 Ercc1 Erp27 Errfi1 Espn Esr1 Extl2 F12 F2rl1 Fam13a Fam174a Fam181b Fam184a
Fam216a Fam234a Fam241b Fam8a1 Fance Fasn Fbn2 Fbxl16 Fbxl8 Fbxo2 Fbxo32 Fbxo44 Fbxo6 Fcrl1 Fcrlb Fdxr Fermt2 Fermt3 Fez1 Fez2 Fgf11 Fgf9 Fgfrl1 Fhl1 Fhod1
Ficd Fkbp2 Flot1 Flywch1 Fnbp1l Foxa3 Foxc1 Foxd2 Foxo3 Foxo4 Frmd3 Frmd6 Fsd1 Fsip1 Fuom Fxyd1 Fxyd2 Fxyd7 Fyco1 Fyn Fzd3 G6pc3 Gabbr1 Gal3st4 Galk2
Galm Galr2 Gamt Garre1 Gart Gatb Gbe1 Gcat Gchfr Gdpd3 Gdpd5 Gfi1 Ggct Gimap6 Gimap8 Gipc1 Git1 Git2 Gls Gmppb Gna11 Gng8 Gnl1 Gnl3l Golga7b
Gosr2 Gpat3 Gpatch4 Gpc2 Gpr137 Gpr160 Gpr171 Gpr84 Gprasp2 Gprasp3 Gprin3 Gpx3 Grin3b Grpel2 Grwd1 Gse1 Gspt2 Gstm2 Gtf2h3 Gtf2ird1 Gtf2ird2 Gtf3c6 Gucd1 Guf1 Gzma
H2aj H2bc12 H2bc14 H2bc15 H2bc21 H2bc6 Habp4 Hamp2 Haus4 Hcfc1r1 Hdac7 Hdgf Heatr1 Hecw2 Hes6 Hint3 Hip1 Hmbs Hook2 Hoxb7 Hpcal4 Hps1 Hsd17b6 Hspa2 Hsph1
Hvcn1 Icam1 Icam2 Icos Id2 Igsf3 Il12rb1 Il18r1 Il18rap Il27ra Ildr1 Ilf3 Ipo4 Iqcg Irf6 Isyna1 Itfg2 Itga3 Itgb1bp2 Itgb7 Itm2c Itpa Itpr2 Jade2 Jag2
Jarid2 Jsrp1 Jup Kat6a Kcnk13 Kif1a Kifc2 Kiss1r Klf12 Klrg1 Kmo Knop1 L3mbtl3 Lactb Lair1 Lama5 Lancl2 Laptm4b Lars2 Layn Letm1 Lgals6 Lgals9 Lins1 Lmbr1l
Lrg1 Lrrc1 Lrrc20 Lrrc41 Lsm12 Lst1 Ltbp4 Ly9 Lypd3 Lypla1 Lyrm2 Lzts3 Maged2 Mamld1 Man2a2 Man2b2 Maoa Map3k12 Map3k20 Map3k6 Map4k2 Mapk13 Mapk3 Mapre3 Marcksl1
Mast1 Mast4 Mboat7 Mcrip2 Me2 Med8 Mesp1 Metrn Mfge8 Mfhas1 Mgll Mical1 Micos13 Mipep Mkks Mlec Mllt11 Mmp25 Mmp7 Mmrn1 Mob3c Morc4 Mpdu1 Mphosph6 Mpzl1
Mpzl2 Mr1 Mrgbp Mrpl15 Mrpl24 Mrpl27 Mrpl54 Mrps7 Mrto4 Mst1 Mt3 Mtarc1 Mthfd1l Mtmr11 Mturn Mxra7 Myadm Mydgf Myh10 Myl6b Myo1c Myo1d Myo1g Myo7a Myom1
Myom2 N4bp2l2 Naaa Nabp1 Naca Nagpa Nat10 Nav1 Nbn Ncf1 Nckap1 Ndfip2 Ndrg2 Ndufa9 Nectin3 Nfe2 Nfia Nkd2 Nlgn2 Nln Nlrp12 Nmb Nme4 Nmrk1 Nod2
Nog Nomo1 Nop16 Nosip Noxa1 Npas1 Nr1h3 Nr2c2ap Nras Nrbp2 Nrgn Nrm Nrp1 Nrsn2 Nrtn Nrxn2 Nsdhl Nt5dc2 Nt5m Ntn5 Ntng2 Nudt10 Nupr1 Ocel1 Odad3
Odc1 Olr1 Osgin1 Ostc Ovgp1 Oxr1 P2rx1 P3h3 P3h4 P4ha2 Pacsin3 Pak1ip1 Palld Parvb Patj Pbp2 Pcbd1 Pccb Pcgf2 Pck2 Pcnx2 Pcolce Pcsk1n Pcsk5 Pde12
Pde5a Pdia4 Pdia6 Pdpk1 Pdzd4 Pdzd7 Peli2 Pemt Perp Pes1 Pex10 Pfas Pfkfb4 Pfkm Pfkp Pgam1 Pgap3 Pgbd1 Pgls Pgm2l1 Phactr1 Phf20 Phldb1 Pianp Pias3
Pigw Pkn3 Plaat3 Plac8 Plcd1 Plcl2 Plekha5 Plekhg2 Plekhh2 Plekhh3 Plk4 Plod1 Plod3 Plpp5 Plxdc1 Plxnb1 Pmch Pmm2 Pnma2 Podxl2 Poglut3 Polr1c Polr3gl Pomgnt2 Pou4f1
Ppfia3 Ppm1n Ppp1r12c Ppp1r13l Ppp2r2b Ppp4r4 Prdm8 Prdx3 Prkcb Pros1 Prr7 Prrt2 Prrt3 Prune1 Prxl2a Prxl2c Psen2 Psma1 Psmb10 Psmb5 Ptch1 Pth2 Ptk2 Ptms Ptpn2
Ptrh1 Ptrhd1 Pvrig Pwwp3a Pygo2 Rab11fip5 Rab24 Rab37 Rab3c Rab3ip Rabac1 Rabl3 Rad51ap1 Radx Rai1 Rai2 Rala Ralb Ralgps1 Rapgef3 Rapgef6 Rara Rarres1 Rasa3 Rasal1
Rasgef1a Rasgrp3 Rb1 Rbm17 Rbm28 Rbm3 Rbm4b Rbmx Rbmxl1 Rcn1 Rcor3 Reck Reep5 Rell2 Rem2 Resf1 Rexo2 Rexo5 Rgs2 Rhobtb3 Rhoc Rimklb Rims3 Ring1 Rit1
Rnase4 Rnasel Rnf157 Rnf24 Rnh1 Robo3 Rpl26 Rpl37rt Rpp25 Rps21 Rps6ka5 Rrm2 Rrp12 Rrp15 Rrp9 Rsu1 Rtn2 Rtn3 Rtp4 Rundc3a Rundc3b Rybp S1pr1 Samd1 Scamp5
Scarb1 Scarf2 Scimp Scnn1a Sec22c Selenom Selenos Sema4d Sema4f Septin3 Septin4 Septin6 Serpine2 Serpini1 Sfxn4 Sgce Sgpl1 Sh2d1a Sh3bgrl2 Shisa2 Sidt2 Sirpa Sirt4 Sit1 Skap1
Slc16a11 Slc17a7 Slc1a3 Slc22a17 Slc22a23 Slc25a14 Slc25a23 Slc25a29 Slc25a37 Slc26a6 Slc29a1 Slc29a2 Slc2a8 Slc2a9 Slc35b1 Slc3a2 Slc43a1 Slc44a1 Slc4a8 Slc52a2 Slc5a6 Slc6a6 Smad3 Smagp Smarcd3
Snai3 Snrk Sntb1 Snu13 Snx5 Snx8 Sox4 Sox8 Spag7 Sparc Spcs2 Spcs3 Speg Spib Spink2 Spon1 Spry1 Spryd4 Sqstm1 Srfbp1 Srm Srpk2 Srprb Ss18l1 St3gal5
St8sia1 Stag3 Stard10 Stat4 Steap3 Sting1 Stk17b Stpg1 Stx1a Sucnr1 Susd1 Susd3 Susd4 Suv39h1 Sv2a Svil Syngr1 Syngr3 Syt11 Sytl2 Sytl3 Tafa1 Tapbpl Tbc1d15 Tbl1x
Tcea2 Tcea3 Tcfl5 Tead2 Tedc1 Tex14 Them6 Thoc6 Tia1 Tiparp Tjp3 Tlcd3b Tle3 Tm7sf2 Tmcc2 Tmem106c Tmem14a Tmem154 Tmem169 Tmem192 Tmem268 Tmem44 Tmem45b Tmem59l Tmem71
Tmem9 Tmie Tmub1 Tnfrsf10b Tnfrsf14 Tnfrsf17 Tnfsf13 Tnfsf4 Tnnt1 Tob1 Tomm40 Tor3a Tpcn2 Tpst1 Trib2 Trim46 Trim69 Trim7 Trip10 Trmt2b Trnp1 Trpc1 Trpv2 Tsen2 Tshz3
Tspan4 Tspan5 Tspan7 Tspan9 Tspyl2 Ttc21a Ttc27 Ttf2 Tuba1a Tuba1b Tubb2a Tubb2b Tubb3 Tubb4a Tubb4b Tubb6 Tubg2 Tuft1 Tysnd1 Uba7 Ubald2 Ubfd1 Ubqlnl Ubtd1 Ufc1
Unc45a Upk1a Urb2 Urm1 Utp14a Vcl Vipr1 Wac Wdr12 Wdr4 Wdr54 Wnt1 Wnt10b Xpnpep2 Ybx1 Yjefn3 Ypel1 Ypel2 Ypel3 Ypel4 Ywhab Zbtb21 Zbtb3 Zcchc24 Zcwpw1
Zdhhc11 Zdhhc19 Zdhhc24 Zdhhc9 Zfp90 Zhx3 Zmym2
